Organism: Homo sapiens
Source: Enrichr library RummaGEO DrugPerturbations 2025
Set type: genes differentially expressed after treatment with a drug or compound
Resource: https://rummageo.com/

Up-regulated or higher (803):
ABCA13, ABCA3, ABCC9, ABHD13, ABHD2, ABL2, ACER2, ACP2, ACTC1, ACVR1, ADAM12, ADAM17, ADAM9, ADAMTS1, ADCYAP1R1, ADGRB1, ADGRL2, ADORA2B, ADPRH, ADPRHL1, AEBP1, AGAP6, AGBL1, AGXT, AK4,
ALCAM, ALDH2, ALOX5, ALOXE3, ALPK2, ALPK3, ALPL, AMPD3, ANKLE2, ANKRD1, ANKRD13A, ANKRD28, ANKRD30B, ANOS1, AOX1, AP1G2, AP5Z1, APH1B, ARHGAP21, ARHGAP22, ARHGAP27, ARHGAP39, ARID5A, ARID5B, ARL4C,
ARL6IP1, ARPC5, ARPP19, ASPH, ATF3, ATG14, ATG2A, ATMIN, ATOSB, ATP11A, ATP2B1, ATP6AP2, ATP6V0D2, ATP6V0E1, ATP6V1B2, ATP6V1C1, ATRN, ATXN1L, ATXN7L3, AZIN2, B2M, B3GALT5, B3GNT5, BBS4, BCL11B,
BCL2A1, BCL6, BEGAIN, BEND6, BEND7, BICD1, BLOC1S2, BMP2, BPIFC, BTG1, C14orf119, C1D, C1GALT1, C1S, C2CD4D, C3AR1, C6orf15, C6orf62, C8orf89, C9orf72, CA9, CACUL1, CALB2, CALCOCO1, CALM2,
CALY, CAMK2N1, CARD6, CASZ1, CATSPERG, CAV1, CAVIN2, CC2D1B, CCBE1, CCDC30, CCDC80, CCDC92, CCIN, CCL3, CCL3L1, CCNT2, CCSER2, CD109, CD164, CD300LB, CD44, CD55, CEMIP2, CENPVL1, CENPVL2,
CEP170B, CFB, CFL2, CGGBP1, CHIC2, CHMP1B, CHPF2, CHRNB1, CHST1, CIB3, CLCN3, CLCN7, CLIC2, CLIP1, CLIP3, CLMP, CLSTN1, CLU, CNTN1, COBL, COL1A1, COL5A1, COL6A2, COL6A3, COL8A1,
COMMD8, COMP, CORO2B, CPA4, CPE, CPEB1, CPEB3, CPEB4, CPED1, CREBRF, CREM, CRIPT, CRY1, CRY2, CRYAB, CRYBG1, CSPG4, CSRP3, CTNNBIP1, CTSB, CTSD, CTTN, CXXC1, CYLD, CYP1A1,
CYP24A1, CYP2A6, CYP3A7-CYP3A51P, CYP46A1, CYRIA, CYRIB, CYS1, DAGLB, DCAF10, DCAF5, DCAF8L2, DCBLD1, DCBLD2, DCDC2C, DCHS1, DCTN4, DCUN1D3, DDX6, DEFB103A, DEFB103B, DENND2A, DEPP1, DERL1, DESI2, DGKG,
DGKI, DHFR2, DHRS12, DHX32, DHX34, DHX40, DISP3, DLGAP4, DNAAF11, DNAH11, DNAH17, DNAJA4, DNAJB2, DNAJB6, DNAJB9, DNAJC24, DOCK4, DORIP1, DPF3, DPH1, DPH3, DPP4, DRP2, DSC3, DSEL,
DUSP12, DUSP16, DYRK1A, DYRK3, DYTN, E2F7, EAF1, ECM1, ECPAS, EDIL3, EFCAB14, EIF5, EIF5A2, ELL2, ENTHD1, ENTPD7, EPHB1, EPS8, ERBIN, ERRFI1, ETNK1, F2RL1, F3, FAM171B, FAM219A,
FAM53C, FARP1, FBXO32, FBXW11, FEM1B, FERMT2, FGF13, FGF5, FHL2, FIBCD1, FLNC, FMNL1, FN1, FNDC3A, FNIP2, FOXD1, FOXN3, FOXO4, FST, FSTL1, FTL, FUT8, FYCO1, GAB2, GABARAPL1,
GAGE12F, GALC, GALNT12, GALNT17, GALNT5, GALNT9, GAS2L3, GATA3, GBE1, GCNT3, GCNT4, GDF15, GK, GLG1, GLIPR1, GLRA3, GLRX, GLS2, GMNN, GOLGA6L2, GPALPP1, GPATCH8, GPBP1, GPRC5A, GPX3,
GREB1, GSG1, GSN, GTF2A1, GTF2A2, GTF2H1, GTF2H5, GTPBP2, GTSF1, GUCY1A2, GULP1, GZMB, HAPLN1, HBP1, HEXA, HGS, HIPK2, HIPK3, HLF, HMGN2, HOMER1, HPCAL4, HRK, HSPA1A, HSPA1B,
HSPA6, HSPB8, HSPBAP1, HSPE1-MOB4, HTATIP2, HTR3A, ICE2, IDS, IFIT2, IFRD1, IGF2BP3, IGF2R, IGFBP5, IGFN1, IKZF5, IL11, IL17RA, IL1RAP, IL24, IL31RA, IL6R, IL7R, IPMK, IQGAP2, ISCA1,
ITGA5, ITGAX, ITGB1, ITGB3, ITGBL1, ITK, ITPRIP, IVL, JKAMP, JMJD1C, JOSD1, KBTBD8, KCNA6, KCNH8, KCNMA1, KCNQ3, KDM5C, KEL, KIAA1217, KIF13B, KIF1A, KIF1B, KIF5B, KIRREL3, KLF6,
KLHDC10, KLHDC7B, KLHL21, KLHL29, KPNA4, KRCC1, KRT17, KRTAP2-3, KRTAP21-2, L1CAM, LAMB3, LAMC2, LAMTOR3, LARGE1, LDAF1, LEPROT, LGALS12, LGALS8, LHFPL2, LIMS1, LIPH, LMTK2, LNPK, LNX1, LOX,
LOXL1, LOXL2, LRRC8E, LRRN4, LTBP1, LTBP3, LURAP1L, LYPLA1, MAD2L1, MAF, MAFG, MAGEA10, MAP1LC3B, MAP1LC3C, MAP3K10, MAP3K7CL, MAPK6, MAPK8, MAPRE3, MARCHF5, MARCHF8, MARCOL, MAST2, MAST4, MATN2,
MCAM, MDM2, MED13, MEGF6, MELTF, METAP1, MFGE8, MFSD1, MIB1, MICALL1, MICALL2, MIMS1, MLLT11, MMAB, MMADHC, MMP1, MMP12, MMP14, MMP19, MMP2, MMP24, MMP3, MNDA, MOK, MORC3,
MOXD1, MPP7, MROH1, MROH9, MRPL13, MSANTD3, MTUS2, MXD1, MYCBP2, MYCT1, MYEOV, MYH16, MYO18A, MYO1D, MYO1E, MYOZ1, NABP1, NANOGNB, NANOS1, NCAM1, NDRG1, NDRG4, NDST1, NEDD4L, NEGR1,
NEK11, NFIL3, NFKBIZ, NFYA, NGF, NIPAL3, NIPAL4, NIT1, NNAT, NPC1, NRBP1, NRIP1, NRIP3, NRP1, NRXN3, NUDT19, NYAP2, OASL, ODR4, OLAH, OLFML3, OPN3, OR4F15, OR8D1, OSER1,
OSGIN1, OSTC, OTUD1, OTUD7B, PAEP, PAFAH1B2, PALM2AKAP2, PALS1, PANX2, PAPPA2, PAQR3, PARP6, PBX3, PCDH9, PCID2, PCLO, PCNP, PCNX1, PDCD1LG2, PDE2A, PDE4DIP, PDGFC, PDZD4, PEX13, PEX2,
PGGT1B, PHACTR2, PHF24, PHLPP2, PIGA, PIGG, PKIB, PLEKHA3, PLEKHB2, PLEKHM1, PLEKHO1, PLIN2, PLOD2, PLXNA1, PMAIP1, PNLIPRP3, PNRC2, POGLUT3, POM121, POMP, POU4F2, PPARA, PPM1A, PPP2R3A, PPY,
PRICKLE1, PRKG1, PRKRA, PRNP, PRR9, PSG4, PSME4, PTCHD4, PTPN1, PTPN21, PTPRM, PTPRN, PXDN, QKI, QSOX1, RAB18, RAB22A, RAB28, RAB30, RAB31, RAB3GAP1, RAB8B, RANBP6, RASA3, RASEF,
RASSF8, RBCK1, RC3H2, RCAN1, RCAN2, REG3G, RESF1, RFFL, RGMB, RGS4, RHOBTB1, RIOK3, RIPK2, RMND5A, RND3, RNF103, RNF14, RNF38, RNF6, RORA, RPS6KB1, RPS6KC1, RRAGC, RRM2B, RSPO3,
RUNX1, RYBP, S100A2, S100A6, SACK1G, SACK1H, SAMD4B, SAR1A, SBK2, SCN3B, SDC2, SDC3, SDK1, SECISBP2L, SELENOT, SEMA3C, SEMA3E, SEMA7A, SERINC2, SERPINE2, SERPING1, SERPINI2, SESN2, SFTPA2, SGCB,
SGK1, SGPL1, SGSH, SH3BP5, SH3PXD2B, SH3RF2, SIPA1L1, SLAIN2, SLAMF7, SLC12A8, SLC16A2, SLC22A5, SLC25A26, SLC29A4, SLC2A3, SLC30A6, SLC35F6, SLC38A1, SLC39A9, SLC4A5, SLC67A1, SLC6A17, SLC6A4, SLC9A7, SLC9A8,
SLCO2B1, SLTM, SMIM3, SMOC1, SMPDL3B, SMYD3, SNCB, SNIP1, SNN, SNRPB2, SNX29, SNX30, SOAT1, SOCS6, SOD2, SOFU1, SP140, SPAG9, SPARC, SPCS3, SPINK1, SPINK6, SPIRE1, SPOCK1, SPRED3,
SPRING1, SPSB1, SPTLC1, SPTLC2, SQSTM1, SRPX2, SRXN1, SSR3, STAMBP, STARD13, STARD3NL, STAT3, STK17A, STRIP2, STX3, SYNC, SYNRG, SYP, SYT16, SYTL2, TACC1, TAF11, TAF13, TAFA5, TANC2,
TAS2R43, TAS2R45, TASOR2, TBC1D23, TBCEL, TCP11L2, TDP2, TENM2, TFPI, TGFB2, TGOLN2, THBS1, THNSL2, TIMM8A, TIMP3, TM2D1, TM4SF1, TM4SF19, TMC7, TMCC1, TMCC3, TMED2, TMED7, TMEM106B, TMEM140,
TMEM185B, TMEM260, TMEM38B, TMEM64, TMEM86A, TMOD1, TMPRSS11F, TMSB4X, TMTC1, TNFRSF11B, TNFRSF14, TNK2, TNNC1, TOMM20, TOR1AIP1, TOX3, TOX4, TP53INP1, TPK1, TPRG1L, TRAK2, TREM1, TRIB1, TRIB3, TRIM25,
TRIM26, TRPV3, TRPV5, TSG101, TSPYL1, TTC39A, TTC4, TTC9, TTL, TTYH3, TXNDC9, TXNIP, UBC, UBE2D3, ULK1, UPP1, USP20, USP54, VGF, VIPR2, VPS26C, WBP1L, WDR35, WDR45, WHRN,
WNT5B, WTAP, XYLT1, YEATS4, YOD1, YPEL5, YTHDF3, YWHAG, YWHAQ, ZBTB38, ZCCHC14, ZDHHC18, ZDHHC20, ZFAND5, ZFP91, ZFR, ZFYVE1, ZFYVE26, ZHX3, ZNF154, ZNF213, ZNF365, ZNF385A, ZNF790, ZRANB1,
ZSWIM5, ZSWIM6, ZSWIM8

Down-regulated or lower (637):
AAAS, AADAC, AARS1, AARS2, ABCG1, ABHD14B, ABRA, ACAA2, ACIN1, ACP6, ACSL1, ACSS2, ACSS3, ADAM15, ADAMTS6, ADAMTSL4, ADCY8, ADGRE1, AGBL5, AGO1, AGPAT1, AIFM1, AJUBA, ALDH3A2, ALDH3B1,
ANAPC7, ANKH, ANKRA2, ANO8, ANO9, ANXA6, AP1M2, APEX1, APLP1, APOBEC3B, APOBEC3C, APOBEC3F, APOL3, ARHGAP23, ARHGAP25, ARHGDIB, ARHGEF28, ARHGEF40, ARL3, ARL6IP5, ARSJ, ASF1B, ASIC1, ASMTL, ASNS,
ASPNAT, ASRGL1, ATAD3B, ATP5F1B, ATP5MC1, ATP6V0E2, AURKB, BAHCC1, BAIAP2L1, BCL3, BCORL1, BEX2, BHLHE40, BLM, BPI, BRCA1, BRD8, BTN3A2, BUB1, BUD23, C19orf85, C1orf94, CACNG7, CALB1, CALR,
CAPN1, CAPRIN1, CARMIL2, CATSPER3, CBX7, CCDC28B, CCDC74B, CCDC77, CCDC85B, CCND1, CCT6A, CD70, CDC42BPB, CDC42EP4, CDO1, CDR2, CEP131, CEP55, CEP78, CEP85, CFDP1, CGREF1, CHAF1A, CHCHD10, CHD1L,
CHD4, CHEK2, CHST2, CKB, CLDN18, CLPTM1L, CNOT3, CNPY2, CNPY3, CNTNAP1, COG4, COQ9, CORIN, CPSF4, CRELD2, CSDC2, CSF2, CSF2RA, CTPS1, CTU1, CUTA, CWC27, CXCL2, CYFIP2, CYP51A1,
DBI, DBNDD1, DCAKD, DDIT4, DDX51, DELE1, DEXI, DHCR24, DHCR7, DHFR, DHODH, DHRS13, DHRS2, DHX15, DHX9, DIP2B, DIPK1B, DNAJC5, DNM2, DNMT1, DNPH1, DOC2A, DONSON, DPM3, DPPA2,
DRD1, DROSHA, DTD1, DTX4, DUSP5, E2F1, ECI1, EFNA1, EHHADH, EHMT2, EIF2S2, EIF2S3, EIF3K, EIF4B, EN2, EPDR1, EPHA8, EPOP, ERCC3, ERGIC1, ETF1, EXOSC1, EXOSC5, FADS2, FAHD2A,
FAM177B, FAM81A, FANCA, FASN, FBXL18, FCHO1, FDFT1, FDPS, FDXR, FHOD1, FKBP1B, FLG, FLT1, FOCAD, GABPB2, GABRP, GALNT14, GAMT, GATAD2B, GEMIN5, GHR, GKAP1, GLI2, GLP1R, GLP2R,
GLYAT, GPN3, GRHL2, GRID1, GSDMD, GSPT1, GSTM4, GTSE1, GYG2, H2AX, HADH, HAGH, HAND2, HDAC5, HDAC8, HIGD1C, HMG20B, HMGA2, HMGB1, HMGB2, HMGCS1, HMGN5, HNRNPA1, HNRNPA2B1, HNRNPA3,
HNRNPAB, HNRNPDL, HNRNPU, HOXA4, HOXC13, HOXD10, HROB, HSD17B4, HSD17B7, HSD17B8, HSP90B1, HSPA4, HSPA5, HSPA9, HSPB9, HSPD1, HUS1, ICAM1, ID1, IER3, IER5L, IFT27, IGF2BP1, IGF2BP2, IGSF9,
IKBKE, IL17B, IL17RC, IL2RB, IL32, IL38, INSIG1, INSYN2B, IRF1, IRF2BPL, IRF8, IRX4, IRX5, ITGA4, ITGB5, IWS1, JADE2, JAKMIP2, JPH4, KCNC3, KCTD11, KCTD14, KDELR2, KDELR3, KDM1B,
KIF18B, KIF20A, KIF4A, KISS1, KLF10, KRT7, LARGE2, LAS1L, LCT, LDHB, LIMCH1, LITAF, LLGL2, LMBR1, LMNB1, LPAR5, LPCAT3, LRR1, LRRCC1, LTA4H, LTB, LTBR, LYPD1, LYPD5, LZTS2,
MAGEC1, MANF, MAP3K12, MAP3K5, MAP3K6, MAP4K2, MBTD1, MCM3, MCM4, MCM5, MCM6, MCM7, MED14, MED9, METRN, METTL17, MEX3A, MIS18A, MLLT6, MMAB, MNS1, MORN4, MOV10, MPHOSPH10, MPST,
MPV17L2, MRPL19, MRPL3, MRPS34, MSH2, MSH6, MSTO1, MSX1, MTCL2, MTFP1, MTHFD1, MUSK, MVD, MVK, MYBPC2, MYH15, MYLK, MYO1E, MYOCOS, MYOF, NAB1, NAB2, NANOS2, NAP1L1, NASP,
NAT14, NBR1, NCAPD2, NCAPH, NDUFV3, NEFL, NEK2, NELL2, NEURL1B, NFKB1, NFKB2, NFKBIA, NFKBIE, NHERF1, NHP2, NIPSNAP1, NKX2-1, NLN, NME4, NOL4L, NOLC1, NOMO2, NOP58, NOVA2, NQO1,
NRARP, NT5C2, NTM, NUAK1, NUAK2, NUP133, NUP210, NUP35, NXF2, NXF2B, NXN, OGDH, OGDHL, P2RX5, P2RY8, P3H2, PABPC4, PALD1, PAPSS1, PAPSS2, PARM1, PARN, PARP1, PCDHB6, PCDHGC3,
PCYT2, PDCD2, PDE9A, PDGFB, PDIA3, PDIA4, PDIA6, PDXDC1, PDXK, PER1, PFAS, PFDN6, PGF, PGP, PHF21A, PHGDH, PHLDB1, PI3, PIAS4, PIK3IP1, PKMYT1, PKN3, PLA2G4B, PLCB3, PLCB4,
PLCXD1, PLEKHH3, PLK3, PLS3, PLXND1, POLR1B, POLR3B, POU2F2, PPP1R14A, PPP5C, PPT2, PRAG1, PRDX2, PRICKLE3, PRR36, PRRC2A, PRRT2, PSAT1, PSIP1, PSME1, PSME2, PTGR2, PTOV1, PTPN13, PTPN18,
PTX3, PUS1, PWP1, PXDN, PYCR2, QPRT, RAB26, RAC2, RAD51C, RAD54L, RAET1E, RBM39, RECQL4, RELB, REPS1, RFC4, RFX5, RNASE12, RNASEH2A, RNASEH2C, RNF128, RPP25L, RPUSD3, RRAS, RRM1,
RTL5, RWDD2B, SAA2, SACK1E, SAE1, SBNO2, SCARB1, SCD, SCFD2, SCN1B, SDF2L1, SDK2, SEC14L2, SEPTIN4, SEPTIN6, SET, SETD1B, SFPQ, SH2D2A, SH3BP1, SH3D19, SH3GL3, SH3GLB2, SH3TC2, SH3YL1,
SHCBP1, SHMT1, SIN3A, SIX1, SIX2, SIX4, SLC18B1, SLC25A10, SLC25A6, SLC27A6, SLC29A2, SLC37A1, SLC39A7, SLC48A1, SLC51B, SLCO4A1, SMARCC2, SMIM34, SOAT2, SOD3, SORL1, SPAG5, SPATC1L, SPDL1, SPIDR,
SPIN2A, SPMAP2, SPPL2A, SPTB, SQLE, SREBF1, SREBF2, SSB, SSBP3, SSBP4, SSTR2, STING1, STK39, STMN2, STRBP, STXBP1, SV2A, SVIL, TACC2, TACC3, TANK, TARS1, TARS2, TBC1D2B, TCAF1,
TCEAL9, TCOF1, TESC, TFAP4, TGFA, TGFBI, THBS3, THRA, THRAP3, THSD7B, TICRR, TK1, TKT, TMA16, TMC5, TMEM120B, TMEM130, TMEM132A, TMEM151A, TMEM205, TMEM214, TMEM44, TMEM63C, TMPO, TNF,
TNFAIP2, TNFAIP3, TNFSF15, TNS2, TOB2, TOGARAM2, TOP1, TOP1MT, TPCN1, TPM1, TPM2, TRIM24, TRIM29, TRIM46, TRIM47, TRIP10, TRMT2B, TROAP, TULP3, TXLNA, TYMS, UBD, UBE2D4, UBR7, UBTF,
UGDH, UHRF1, UNC119, UNC13A, UNC5B, UNG, UQCRFS1, URGCP, USP39, USP4, VPS36, VPS51, VSTM1, WDHD1, WDR75, WDR76, WLS, WNK2, XAGE1A, XRCC1, ZBTB39, ZC3H15, ZFP82, ZMIZ2, ZNF114,
ZNF253, ZNF283, ZNF404, ZNF428, ZNF469, ZNF579, ZNF580, ZNF589, ZNF599, ZNF768, ZWILCH, ZWINT

Gene set: GSE222758 0 V 4 CLOFAZIMINE HUMAN
Study: GSE222758
